Set: GSE185139 1 V 2 DOXORUBICIN HUMAN
Species: Homo sapiens
Database: Enrichr library RummaGEO DrugPerturbations 2025
Study: GSE185139
Set type: genes differentially expressed after treatment with a drug or compound
Resource: https://rummageo.com/

Up-regulated or higher (1119):
G6PC3, ARFGAP2, GGA1, POLR2A, DHCR7, LIF, MPZL3, ITGA5, NFE2L1, IGF1R, NPIPB7, PIK3IP1, PRRC2B, RAB37, SMG6, TRAK1, SOCS3, ETV5, ZFHX3, HNRNPM, KIF3C, UBE2O, APOL6, ITGAL, LARP1,
LCN12, ACSL5, CGNL1, IRF2BPL, ENG, CLN6, TRPM4, LONP1, TBC1D9B, DHRS11, WBP2, HAUS5, ENO1, TNNT2, FHIP1A, HABP2, CCDC134, ABLIM3, TM6SF2, DOCK5, YLPM1, NADSYN1, SULT1C4, TOB2, PPOX,
DMBT1, CDIP1, PDCD11, ZNF217, FRK, SIX5, TNNI1, DEPTOR, SLC43A2, PPP6R2, PDCD4, VPS37C, ANKZF1, SLC15A1, ULK1, PDPR, PTGFRN, TAPBP, PROCA1, BNIP3L, RRAGD, OTUD7B, MIDEAS, SLC36A1, TBL1XR1,
DAND5, STK35, RTL8B, ABCC1, GUCD1, DUOX2, NUMBL, HCAR3, TMEM107, HSF4, SLC9A1, TMEM92, SLC6A8, MTCL2, FAM234A, EPHB3, SLC34A2, MARVELD1, NUDT16, PSEN1, RAB3B, PTPRN, SCO2, ACCS, MMP24OS,
SPAG4, MOB3A, GANAB, TNFAIP6, CBX7, SLC22A31, NPEPL1, APOL3, VWA7, PHKA2, LCOR, KDM4B, GNPDA1, C2orf81, SEMA4G, MPV17L, MARF1, MOV10, ASL, OGA, ZDHHC5, ESYT1, MAP1S, APOL2, PYGB,
HS1BP3, NFATC2, ERO1A, IFT122, PRKCA, SPRYD3, ATF3, STPG1, CD34, TEF, BTN3A1, PRSS53, SLC44A2, PROSER3, OPA3, TMEM8B, STC2, PPP2R5B, AGER, SLC16A9, ADAMTSL4, CERS1, TUG1, MAPK1IP1L, DEPP1,
UNC119, TOM1L2, PCDHGA10, ATG14, MAST3, SEMA3F, SP2, GM2A, RAP1GAP2, SH3PXD2A, AJM1, OSMR, DBNL, ATOSB, ACSL1, PRG2, LRP10, BCL6, TMEM184B, TMEM198, SLC6A14, TSC2, CCDC9, ZC3H12D, PLEKHG3,
CIRBP, MFGE8, SREBF2, ZNF839, MAP4, TICRR, LPIN3, SH3BP2, RAPGEF1, ARSD, SERPINB9, ZSWIM4, RAD54L2, TCF7L2, HDAC11, TUBA1A, LEAP2, CMTM3, SLC67A1, RTN2, BNIP3, PNRC1, SMAP2, RAB11FIP1, ABLIM1,
HERC6, FBXO41, ENPP1, IKBKE, IGF2, KDM2A, CTNND1, SYNE3, PITPNM2, JOSD1, TRIM25, PRR14L, POU2AF1, SLC43A1, HUNK, ERMP1, ISG20, CTDSP1, TRABD2B, VAMP2, YBX3, RIN2, UBTF, RELA, SEC16A,
ST3GAL1, PODNL1, CCDC159, DENND4B, IL17RA, THRAP3, TBL1X, MSH5, TNRC18, HCAR1, FAM110A, BICRA, ABHD15, FICD, FAM234B, CXCL16, KIF21B, D2HGDH, BTG2, GRIPAP1, KLHDC7B, PML, RFX1, KLHL36, NTN1,
CABIN1, RXRB, GLG1, MEAK7, FZD7, TP53INP1, B4GALNT1, FOSL2, RAB11FIP3, BAG6, LRG1, VARS2, AFAP1L1, MMP14, RBM12, INPP5B, CFAP96, TBX10, OR2I1, PHF8, MUC1, C22orf23, KMT5B, ARAP1, WASF2,
TNRC6B, CORIN, ACY3, TRIM56, PLEKHA2, EHD4, TANC2, SLC7A1, SAMD4B, BCORL1, YPEL3, FHDC1, NRIP2, USP27X, INAFM2, MASP1, PRR36, AARS1, HECA, SCNN1D, TP53INP2, ATP1B1, ATP8B3, WDR6, FCHSD1,
ZNF517, SCRN1, SHISA5, ACTN1, SH3TC2, TUBB3, SLC16A6, SIPA1L3, BLOC1S3, TLCD2, ZBTB48, NPC1L1, PBXIP1, GPR157, WIPF3, PPP1R3B, QSOX1, ZNF789, CASP10, SLCO2A1, ALS2CL, SLC37A1, MTMR3, DPYSL4, PPP2R1A,
PLD2, P4HA2, ARHGAP1, DUSP16, ACO2, AMH, FAM111A, MBOAT1, COL27A1, TBC1D13, TMEM178A, FHIP2B, NKIRAS2, DHDDS, EPX, KLF6, MZF1, CDKN2C, ZNF436, INKA2, VWA1, TIGD6, PCDHB3, SRGAP1, SHANK3,
TMCC1, MED24, MINDY1, EMP2, FOXE3, ABCA2, DLX4, DSCAM, FUT4, MVP, CAPN2, B3GNT7, NEIL2, IL17RC, ZNF587B, CTDSP2, OXER1, PRKD2, TENT5C, STT3A, SLC2A12, ZNF160, LACC1, METTL27, KRTAP5-1,
C8orf58, DENND2B, NLRX1, KHNYN, TIMP2, DHRS3, ELF3, FYN, ANO9, SOX9, KDM4A, ABHD14A-ACY1, BMP1, MXD4, DCTN1, PCK1, SCN1B, EEIG1, KANK4, FNBP1, PFKFB4, PFAS, CSF3R, SLC35H1, CFAP410,
RNASET2, DAB2IP, LRRC37A2, AGXT, FOXO3, GIGYF1, NOMO1, WIPF2, FLNB, ATP13A2, GPR107, CASC3, SDC4, ENOSF1, LCN2, JUP, ABTB1, MGAT5, SEMA4F, PAQR7, STAT6, NFIX, SLC24A1, SDC3, SIDT2,
TMC4, SREBF1, CIC, CTTN, TRADD, PPAN-P2RY11, NES, CNOT12, SARDH, DUOXA2, NATD1, ZNF592, PRICKLE2, RNF168, CSNK2A3, DMPK, GDF15, PDPK1, GTF3C1, RNF122, PLEKHH1, TEX54, XYLT2, APBA2, KCND1,
RUNX1, HEMK1, SLC38A10, ZHX2, REXO5, WDR54, ARRDC2, AGPAT1, MAPK7, UBE2H, SLC9A8, PPP1R3E, SETD1B, TYK2, RGS11, TMEM127, CYP2B6, SPATA31C1, KCNMB4, TECPR1, CCDC97, ALKBH5, FGF11, SORL1, ERFE,
DPYSL2, COL6A1, CELSR1, NRBP2, KMT2B, HDHD5, MC1R, NOTCH2NLB, ICAM1, NEURL1B, ARPIN-AP3S2, CNTROB, LGALS3BP, EZR, COTL1, DCAF7, ALG9, ICAM5, AGO1, SRMS, IDH2, CORO7-PAM16, AKNA, KDM6B, CCDC88C,
RTL8C, ZC3H4, CREB5, RELT, AGAP1, WDR90, EPPK1, ATP2B4, SEPTIN6, CCAR2, MED25, C3, MMP19, COQ4, PIGZ, MMAB, ACD, RAB3D, MYH9, SLC7A11, MAP1B, AK4, TRIM71, SESN2, HELZ2,
PGM1, EPS8L3, TNS1, POM121, ATP9A, ADPRH, TMEM74B, FLNA, APEX2, BMP8B, HNF1A, SALL4, SPON2, SLC1A5, CEP250, SMAD3, ISL2, CELSR2, SLC2A1, INSR, FAM168A, HDAC5, BAIAP2L2, DIAPH1, FAM219A,
MFSD6, ZNF516, NUP214, ANPEP, MGRN1, NOS1AP, FAM53C, FAXDC2, MARCHF8, SEMA6C, CREB3L2, TKFC, ANKRD33B, MXI1, SEMA4B, ORAI3, TMPPE, PPFIA4, LRRC3, PAPLN, DYNC1H1, CAVIN1, FOSB, AP5Z1, SLC22A3,
CDC25B, PLTP, MYORG, PLB1, RRBP1, IQGAP3, NR6A1, SLC39A10, ERN1, TRIM69, PLEKHM1, TENT4A, CNTNAP1, PDE8B, RTKN, C1orf146, ZNF337, NWD1, RPS6KL1, VEGFA, LAMA5, RNF24, CRB2, SMURF1, UBC,
MARCKS, SHROOM1, NDE1, WNK2, MEF2D, TULP4, MAML2, ESPNL, AARS2, DOCK6, GYS1, SERPIND1, LRSAM1, LRRC75B, ITPRIPL2, PHLDA1, RND1, MCL1, ITGA9, HCFC1, DOK3, FZD4, HSPG2, MMP15, TLN1,
MPP2, SLPI, SERPINE1, CNKSR1, FOXP1, SP140L, PLXNA3, ZC3H3, ZBTB3, CDV3, ADGRE5, ARHGAP45, CD99L2, IL2RG, EEF1AKMT3, NUDT19, F11R, IL6R, FBXW4, HOOK2, RASD1, PHF21A, MYH14, NUP210, PRODH,
USP48, PFKL, YJEFN3, MARK2, CAPN5, ZIC2, HDAC10, ESPN, SELENON, ETS2, SH2B3, ZFP41, TSPAN18, SPATA2, MYCL, H1-10, NAGA, ACVR2B, SMG7, SLC1A4, IL4R, SYT17, UNC93B1, PTCH1, UBN2,
NFIA, DMTN, SLC38A3, AZIN2, TLCD3A, GABPB2, POU2F1, PCYOX1L, DDX6, SLC26A6, INHBB, PLXND1, MYO1E, MAP3K9, EFNA1, SLC27A3, PTPRH, AQP7, ASB1, USP11, TK2, ATP6V0A1, BHLHE40, CHURC1-FNTB, PPME1,
RPAP1, BAIAP3, IMPDH1, SAA2, MKI67, IGF2BP1, TNS2, HIP1R, SORT1, MED15, CELF1, AMPD3, MAVS, PTPRJ, SMARCA4, TMEM94, MAFF, INO80D, NPAS2, PIGS, PRELID2, FAM219B, SMPD4, SLC25A45, CLDN14,
PRPF6, PDLIM2, RUSF1, ARFGEF3, LGALS8, PI4K2A, ATG13, STK11IP, ZMIZ2, MYO18A, FZR1, MAP3K6, SOAT2, MAPK13, SPTAN1, PAX6, PLA2G6, EXTL3, ZBED3, CCNK, TSPYL2, STXBP1, ALDOC, ALDH3B1, PRAG1,
ZNF490, SYTL4, PKD1, SLC8B1, CYP2S1, ZFYVE26, ATG9A, PRIMA1, FLOT2, PTGES2, NEU3, CDK18, GBP2, DDB2, CNOT6L, GDPD5, ATG2A, COL9A3, FUS, HGSNAT, AKAP12, ZFYVE1, ZNF341, RAB11FIP5, MAN2B2,
DDIT4, SPOCK2, PLEC, TNIP1, TMEM268, TFDP2, ADM2, H6PD, INSIG2, THBS3, ATXN1, APOBEC3C, DOT1L, PDK3, RIPK4, THNSL2, RCCD1, LTK, PIM2, DUSP8, COLGALT1, KCNAB3, FOXJ2, PLBD2, HPR,
CLASP1, NGFR, PNCK, NEK5, CSF1, MNMIP1, ALPK1, FOS, ANGPTL4, ASIC1, GCC1, BCL11B, STPG3, PLXNB2, NSMF, MEIS3, PIF1, HEYL, KRABD2, SUN2, PRKCSH, MNT, ZNF707, PCDH1, GABBR1,
CANT1, DSC3, SLC35E1, ZC3H12A, TNFRSF11A, CELSR3, VGLL4, GXYLT2, SPTBN2, ZNF808, CHAC1, SEC14L2, MATCAP1, ABHD14B, SH2D2A, RBM14-RBM4, ARHGAP30, TSPAN17, POM121C, CIMAP1B, CYB5R3, ESPL1, ZBTB10, NAV2, CHPF,
FUT2, CLMN, MDC1, SFPQ, FGFR1, GGT7, DTX3, VPS52, AKAP13, ZDHHC9, TMEM45A, HILPDA, LZTR1, FAM229A, MYADM, TNFRSF14, SNX8, DYRK1B, TM9SF4, DNAJB2, B4GALT1, FBF1, GPR37L1, C6orf62, SRPK3,
KIAA1217, TNFAIP2, CARNS1, HDLBP, ARHGAP33, CEBPD, SFXN3, GRN, F7, DUSP19, ANO7, SOD2, RELL1, GPCPD1, ABCB6, MELTF, BIRC3, MRNIP, EPHX1, STK4, DYSF, COPG1, GTPBP1, CARD10, SSH3,
MLXIP, PTPN18, SLC25A29, SPHK2, PAN3, ZNF777, ZER1, PLOD1, HIP1, XPO6, TRIM67, LIX1L, LTBP3, PGAP3, OS9, POU2AF3, WWP2, ENDOD1, AMDHD2, TMEM86B, CMTR1, PRSS12, SLC39A9, NBEAL2, AGPAT3,
NOL3, E2F2, KIAA1671, ERAP2, LOC112694756, NHSL1, TRIM9, CD68, ATL3, AMBRA1, CLSTN1, FOXK1, PNPO, SLC17A4, GAREM2, LDLR, ALDH3B2, ELK4, BCKDK, TCTN2, ETV6, PCNX2, MUC3B, RANBP10, BACH2,
DNAAF9, HLF, TBCD, SNX21, DHX8, ENO2, PCK2, CSNK1G1, FHIP1B, MTCL1, CYTH2, ZNF395, TUBB2A, NISCH, TGM2, CAV1, SPTBN1, ZFTRAF1, KANTR, STON2, GTPBP2, SGPL1, IBA57, APBB3, TMEM63A,
GRAMD2B, SUSD6, CYB561D1, PNKD, ICOSLG, PIAS2, POLL, BNIP5, ZDHHC24, LAS1L, TMEM63C, KDM5B, ACTMAP, HSD3B7, DECR2, ZC3HAV1, NLRC5, RORA, ARVCF, PLA2G15, PPP1R3G, EGR1, ZFP36, SRC, FAM167A,
HMBOX1, NCKIPSD, ZNF662, LMBR1L, MST1R, NDRG1, BSN, UNC5CL, FYCO1, TXNIP, PRRC2A, AMOTL1, SLC2A6, BCL9L, TMEM214, MKS1, ZNF740, LDHA, TEKTIP1, CCNI2, LTB4R, SERPING1, LY6E, FBXL16, SH3PXD2B,
STAT5A, ZMYND15, NUDT18, A4GALT, ADM, HNRNPC, TPCN2, OBSL1, LRRC71, CLSTN3, RCOR2, CCDC180, ATG16L2, LRRC57, TTC39B, GOLGA6L9, TSC22D2, ZMYM3, SLC16A3, IQSEC1, AGRN, VANGL2, RREB1, FBXO44, SORBS3,
VWCE, TMEM125, C3orf70, SUPT6H, PIGR, P2RX6, NFKB2, ITGB5, KCNC3, DNAJC5, RPTOR, FUT6, PNPLA2, C1orf116, ARID5A, ZNF805, BTG1, DET1, CPNE2, FSCN1, RAB11FIP4, CA12, GAN, ULBP1, ASNS,
SEZ6L2, C1orf226, CALCOCO1, ATXN2L, TCAF2, INO80E, CLBA1, PRR12, IRF2BP2, PPP1R13L, ACR, FOXC1, SNTA1, HNRNPU, JMY, SACK1H, TCF7L1, AP2B1, SYT7, MUC13, BCAN, TAC4, BBS1, NUMA1, AQP10,
PIGO, TSLIG3B, RAB5B, CKAP4, TRIM11, MAPK8IP2, EFNA3, CRKL, CMIP, NBR1, MKNK2, CADPS, PFKFB3, RERE, CTSA, CDHR5, AP1B1, CLIC5, HIF1AN

Down-regulated or lower (259):
ACOT13, ACTR10, ADSL, AK1, AK6, AKR1C1, ANGPTL2, ANKH, ANKRD1, ANXA3, ARL4A, ATG3, ATP5F1C, ATP5PB, ATP6V1G1, BAMBI, BCAS2, BCCIP, BKGD, BLMH, BORCS7, BRIX1, C12orf75, C8orf76, CACYBP,
CALM2, CBX3, CCDC59, CCNB1, CCNE1, CCT2, CCT5, CDC123, CEBPA, CENPK, CENPQ, CERS2, CETN3, CHCHD3, CHMP5, CHST3, CIAO2A, CISD1, CISD2, CMTM8, CNBP, COA1, COA7, COMMD10, COPS3,
COPS5, CPA6, CREM, CTSE, CXXC5, CYB5A, CYCS, CYP1A1, CYRIB, DCTN6, DKC1, DKK1, DNAAF2, DNAI4, DNAJA1, DNAJA2, DNAJB1, DNAJC19, DNAJC6, DNTTIP2, DPH3, DPM1, DPY30, E2F5, EBNA1BP2,
EDN1, EEF1E1, EIF2B3, EIF3E, EIF3H, ETFA, ETFRF1, FAM89A, FGD3, FLAD1, FSAF1, GEMIN2, GEMIN6, GGH, GGPS1, GLRX3, GMNN, GNG10, GNL3, GOLGA7, GOLGA7B, GON7, GPN3, GTF2B, H2AC6,
H3-3B, HAUS1, HAUS8, HMGB1, HOXC13, HOXC6, HSD17B11, HSD3B1, HSP90AB1, HSPA14, HSPA8, HTATIP2, ID1, ID3, IFNGR1, ILF2, IQCJ-SCHIP1, KAT14, KCNJ8, KNSTRN, KRCC1, LACTB2, LAMTOR3, LAPTM4A, LDLRAD4,
LTV1, MAIP1, MEMO1, METAP2, MGST1, MKKS, MLXIPL, MNAT1, MPHOSPH10, MRPL13, MRPL16, MRPL32, MRPL50, MRPS35, MT1E, MT1F, MT1M, MT1X, MT2A, MTX2, NAA20, NDUFB5, NFE2L2, NFKBIA, NIF3L1,
NIP7, NME6, NOP2, NPM1, NQO1, NSA2, NSMCE4A, NTS, NUP42, NUP85, OCIAD1, OIP5, OPN3, OSTC, PCMT1, PCNA, PDCD2, PDHB, PFDN4, PHF14, PITRM1, PKIB, PLAC8, PLAU, PNO1,
POLE2, PPA1, PPA2, PPARG, PPP1R8, PPP3CA, PRDX3, PSMA3, PSMA4, PSMA7, PSMC6, PSMD14, PTPN2, RAI1, RALA, RAN, RASL11A, RFC4, RIDA, RNF145, RPF1, RPL15, RPL4, RPL9, RSL1D1,
RSL24D1, RSU1, RWDD1, RWDD2B, S1PR3, SBDS, SDHB, SDHD, SELENOF, SLC1A3, SLC25A17, SLC25A42, SLC29A3, SLC30A1, SLC7A6, SMAD7, SMIM3, SMLR1, SMN2, SNRNP27, SNX3, SNX5, SOAT2, SRP19, SRP9,
SRSF7, SSB, SSTR2, ST13, STX3, SUB1, SUCLG1, SVIP, TBX2, TCEAL9, TCIM, THAP11, TIPIN, TM4SF20, TMBIM4, TMEM126B, TMEM14A, TMEM230, TMEM70, TOE1, TRMT10C, TTC13, TXNDC9, TXNL1, UBE2V2,
UNC50, UTP14A, VAPA, VMP1, VSNL1, YRDC, ZCCHC9, ZFAND6, ZNF124
